AKAP17A
Homo sapiens, CM4AI KOLF21J CRISPRi Gene Perturbation Atlas, Harmonizome

Up-regulated genes (229):
AARS1, ADGB, ADIPOR1, ADRA1B, AKR1C2, ALOX15B, ANKRD2, ANKRD30B, ANKRD55, ANTXRL, AP2M1, ARHGDIB, ARL17B, ASPA, ATP11A, ATP2B3, ATRN, BORCS5, C15orf62, C1orf105, C1QBP, CA6, CABP7, CAPG, CAPN11,
CBLIF, CBS, CCDC198, CCDC42, CCL2, CD163L1, CD164, CD200R1, CD300LF, CD3E, CEP295NL, CFHR3, CFHR5, CHAT, CHERP, CHRNA6, CLCNKB, CMTM1, CNPY3, COMMD8, CROT, CST7, CX3CR1, CYBB, CYP2C9,
CYP2D6, DENR, DLL4, DMP1, DNAH1, DNAJA2, DNASE1L2, DNMT3L, DSG3, DTYMK, DYTN, ELP1, EPB41L1, ERVW-1, ESX1, EXO5, F2, F2RL3, FAAP100, FAM193A, FBH1, FBLIM1, FBXO47, FMR1NB, FOLR2,
FRMPD3, FYB1, GALK2, GAS2L2, GCGR, GLUD2, GP1BA, GPBAR1, GPR37L1, GPX7, GRM2, GRPEL2, GSC2, GUCA1C, H2AC1, H3C8, HBE1, HBG2, HDAC1, HEPACAM, HKDC1, HLX, HOXD1, IDO2, IFT20,
IGFL2, IL1R2, IL22RA2, ITGB3, JAML, KATNBL1, KCNA7, KCNH3, KCNJ4, KCNJ9, KCNK7, KCNQ3, KIAA1210, KLK3, KRT40, KRT81, LBX2, LCN1, LGALS12, LGI1, LHX2, LOC124900192, LPO, LRRC36, LY6H,
MAMDC4, MAPK11, MCEE, MCM3, MDH2, MLN, MROH2B, MS4A5, MS4A7, MSRB2, MYF5, NANOGNB, NAPSA, NGB, NLRP9, NME2, NMUR1, NMUR2, NNAT, NOS2, NR1H4, NTRK1, NUDC, OASL, ODF1,
OR10A2, OR2AJ1, OR2L5, P2RY4, PCDHGB1, PCNP, PENK, PF4, PF4V1, PLVAP, POLR2J2, PRPF38B, PTGER1, PWWP2A, RETNLB, RFX6, RGS9BP, RHEX, RNASE12, RSRC2, RXFP2, S100B, SCNN1B, SDR9C7, SERPINA6,
SIGLEC1, SLC12A3, SLC26A4, SLC26A9, SLC38A3, SLC5A7, SLC61A1, SLC6A4, SLFN12L, SMCO1, SMCO3, SMIM45, SNRNP25, SNRPB, SOHLH1, SOWAHB, SPATS1, SPMAP2L, SPRN, SRMS, ST8SIA5, STX8, STYXL1, SYNGR1, TANC2,
TAS2R19, TAS2R43, TBC1D21, TEX14, TLR3, TM4SF1, TMEM119, TNFRSF6B, TRPC7, TRPV5, TSGA13, TSPAN1, TSPAN16, TSPAN32, TTC9B, TUBB4B, TUBG2, UNC13C, VAV1, VPS35, WASHC3, WNT2, WNT7A, YIPF7, YPEL4,
ZNF496, ZNF705B, ZNF768, ZNF772
